Gene list: CPC012 MCF7 24H-vu0418946-2-10.0
Species: Homo sapiens
Database: Enrichr library LINCS L1000 Chem Pert
Set type: genes differentially expressed after treatment with a drug or compound
Resource: https://clue.io/

Up-regulated or higher (177):
AASS, ABCA4, ABCA5, ABCC4, ABCC6, ABCD3, ABCF2, ACVR1, ADAMTS8, ADCY2, ADCYAP1, ADH5, ADSL, AK2, AKT1, ALDH3A2, APC2, APEH, APIP, APMAP, APOE, ARHGAP19, ARHGAP22, ASMTL, ASRGL1,
ATP2B1, B9D2, BAP1, BHLHE40, BIRC2, BRAP, C19orf53, CACNG5, CALM1, CALU, CAPRIN1, CBLL1, CCDC106, CCL18, CD300A, CD55, CDC14A, CDHR1, CDKN2D, CEP164, CEP68, CEP72, CEP76, CEP83, CETN1,
CFH, CLN5, CLU, CNKSR1, COCH, COLGALT2, CPD, CROCC, CRY2, CST6, CTRB2, CYLD, CYP2W1, DCAF10, DCAF11, DDB2, DDX31, DHRS2, DPYSL4, DTNA, DYNLT1, ECH1, EDDM3B, EI24, EIF3M,
ENSA, EPM2A, EPOR, ERAL1, ERLIN1, ESR1, ETV2, FAIM, FAM163A, FERMT2, FLJ42627, FOXG1, FOXL1, GADD45B, GDF10, GHR, GNL3L, GRID2, GRN, GSG1, GTF2H3, GYS1, HAVCR1, HBS1L, HEMK1,
HIGD1B, HNRNPA3, HUNK, HUS1, IFT122, INF2, ING1, IQGAP1, JPT2, KAT7, KATNA1, KCNJ12, KCNJ3, KHDRBS3, KIF2A, KRT31, LIMCH1, LMO4, LONP2, MIA2, MIS18A, MMP1, MPC2, NKAPD1, NOX4,
NR1H2, NUP42, NUP93, OAT, OGFRL1, PAX4, PDGFRA, PKP3, PLCE1, PLEC, PLOD2, PLXDC1, PLXNA1, PPIL2, PPP1R17, PPP2R5D, PRY, PSMB8, PTGES, PTK2B, PTN, RAP1GAP, RHOV, RNASEH2A, RNASET2,
RPL18, RRP8, SEC63, SHC1, SLC22A1, SLC2A6, SLC3A2, SNCA, SPPL2B, STIMATE, SYNGR3, TANK, TCP11L1, TENT4A, TLCD3A, TMEM59L, TRIM13, UBQLN2, UGT8, VWA7, ZC3H7B, ZSCAN5A, ZSWIM1, ZWILCH, ZWINT,
ZXDB, ZXDC

Down-regulated or lower (191):
ABHD2, ACTA1, ACTB, ACTR3, ACTR5, ADAM5, ADCK2, ADCY1, AEBP1, AKTIP, ALDH9A1, ALDOA, ALOX12, AMD1, AMH, ANAPC5, ANKHD1, ANKLE2, ANKRD2, ANKRD36BP2, ANXA2, ANXA3, ANXA5, AP4S1, APAF1,
APBA2, APC, APPBP2, ARHGDIB, ARHGEF10, ARHGEF40, ARL1, ARMC8, ARMC9, ART3, ASB1, ASTN1, ATP2A3, ATP5MJ, ATP6V1D, ATP8B4, ATP9A, BABAM2, BAD, BCAR3, BCL6, BCL7A, BTBD7, BTN3A1, C2CD2,
C6orf62, C8orf44, CACNB1, CAPN2, CAPNS1, CCDC33, CCT5, CD47, CD7, CD80, CD84, CD86, CDC123, CDC14A, CDC16, CDC25A, CDC42BPA, CDC42EP3, CDH18, CDKL5, CENPA, CES3, CETP, CHIC2, CHKA,
CHMP2B, CHRNA4, CHST3, CIC, CLDN11, CLDN9, CLEC1B, CLTB, CMPK1, CNIH1, CNOT4, CNTLN, COA1, COASY, COL4A6, COL5A1, CPNE3, CTNS, DAXX, DBN1, DCAKD, DDX27, DEGS1, DNAJC4, DUSP3,
EDNRB, EED, EFCAB14, EGFR, EIF4G1, ELMO1, ERG28, EVA1B, FCGRT, FERMT2, FGF18, FGFR2, FLJ11292, FOLH1, FTCD, FUBP1, FUT2, FXYD3, FYN, GABBR1, GABPB1, GABRG2, GAS7, GFI1B, GK,
GMIP, GMPR2, GNA11, GNAS, GNB3, GOLGA6A, GOLGA7, GORASP2, GPATCH3, GPD2, GPR161, GPR25, GPX7, GRK3, GTF2A1, GUCA2B, GUCY1A2, H2AC6, H2AC8, H2AZ2, H2BC5, HAMP, HIF1A, HNRNPC, HPGDS,
HROB, HSP90AB1, IFFO1, IKBKB, KCNK15, KIAA0753, KIFBP, KYAT3, LAGE3, LSR, MACF1, MSH6, MYL9, NALF2, OXCT1, PAFAH1B3, PCM1, PHC1, PIP4K2B, POP4, PPP1R13B, PSME2, PTK2, RMDN3, RPN1,
SACK1E, SESN1, SHLD2, SOCS5, STAT5B, TBC1D16, TFDP1, TGFBR2, TIMM17B, TJP1, TOR1A, TRAPPC6A, YRDC, ZC2HC1C, ZMYM2, ZNF862
